Organism: Homo sapiens
Source: Harmonizome dataset LINCS L1000 CMAP CRISPR Knockout Consensus Signatures
Set type: gene perturbation
Association: gene-gene associations by differential expression of gene A following perturbation of gene B
Measurement: gene expression by L1000 assay

Increased expression (250):
LTF, IFIT1, IFI6, TNFSF10, TACSTD2, IKBKE, DLK1, MAMLD1, LGALS3, BAMBI, TIMM22, IFI44L, LGALS13, CRYAB, CAPN3, FOLR1, ZDHHC6, BBOX1, IFIT3, RGS10, RNASET2, GNAS, KRT7, RGS4, PITX3,
FABP7, IFI44, MT1F, POSTN, DKK1, MX1, LBH, PEG10, OAS1, PROM1, PLAAT4, LCN2, OXTR, PADI2, HERC6, NIBAN1, DOK5, HDAC9, SLC15A2, MMP7, PDZK1IP1, SP100, MYO1C, CAPG, SELL,
TUBB2A, TXNDC9, VTCN1, CCL20, CX3CR1, SOX9, CD48, CEMIP, FOS, EYA2, KCNJ16, GABRP, RPL36, ISG15, QSOX1, ATF3, DCT, THBS1, S100A11, IFIT2, MX2, SMS, LY86, LRRN3, GMPR,
CDH6, PNMA2, GALNT3, ELF5, PMEL, SPATS2L, OPTN, SP110, IFI35, ARID4A, AFP, CITED2, CDH2, SH3GLB1, RPS27L, ARMCX1, SFTPA2, RTP4, CREB3L1, WFDC1, SLC34A2, ATP5F1C, TRIM22, IER3, ICAM2,
CTSH, MT1H, CLDN3, NEBL, GGT1, PLEKHB1, EVI2A, NME5, NQO1, TNIK, PLIN3, NSG1, MT1E, LGALS3BP, OAS2, SMYD2, ASCL1, GDI2, MT1G, DAB2, HERC5, HTRA1, TYRP1, TAGLN2, FGF1,
LXN, PPP2R3A, TIMM9, EHD1, TRIP6, RCAN1, STK38L, EPCAM, DIRAS3, TM4SF1, AMDHD2, CLDN10, SNX11, SNCA, GUCY2C, IFIT5, CNN1, MLPH, NEDD9, UCHL3, PLAAT3, IL17RB, CHMP4A, ALOX5AP, SCGB2A1,
MT1HL1, CDKN1A, GDF15, UBE2L6, ANK2, ACAA1, CD4, BIN1, SRPX, ACOT9, WFDC2, IER5, RRAS2, GYG1, WWC1, SNX6, CCNB1IP1, NDRG2, PDCD4, TSLIG3A, LY6E, RALB, SCGB1D2, COX7A2L, ADD3,
TYR, PCP4, DMBT1, COMMD9, RHOBTB1, MAL, MAP2K5, AK4, CORO1A, CLDN8, PYCARD, RWDD2B, S100A10, ATP10A, SP140L, NDUFB5, LCP1, CXCL12, CCL15, ARMCX2, OCA2, STAT1, RNF167, STX7, SELPLG,
PHLDA2, MALT1, NPC2, RSAD2, PEA15, NAV2, HACD1, GGTLC1, CMPK1, LAGE3, IFIH1, ZNF410, GPSM3, COBL, DTX4, TNFRSF12A, PARP12, ILK, ARHGAP15, LZTS3, RAB3B, PUF60, GYPC, ARPC4, PLK2,
BTF3P11, SMURF2, ELF3, MARCKSL1, TFPI2, CRYM, TRIM21, ORC4, SOX10, VCAN, RAB6B, CNTN1, DNAJB1, TMED3, LSP1, PFKP, USP18, NPHS2, CRABP1, AGT, SLC44A4, IL2RG, APOBEC3B, SOSTDC1, DIPK1A

Decreased expression (250):
CD40, USP7, GAPDH, SELENOP, TIMP3, MAP7, CAV1, CA2, SLC16A1, AKR1B10, INSR, NBPF10, TSPAN13, TPD52, COL6A2, SERPING1, PRDX2, CPT1A, SYNGR3, EIF4G1, SPARCL1, RAPGEF5, ENPP2, PCK1, MMP9,
HMGB1, ADIRF, GLUL, TCF4, STOM, ALDH1A1, NEAT1, C1R, ITGA6, TNFAIP6, MRPS16, CYP26B1, HOXC6, HSD11B1, SLC39A6, CXCL9, RGCC, BRD2, FLT1, TMEM176B, ACADVL, CYP2C8, PTCH1, CTSK, C1S,
KANK2, RCAN2, SDC2, G0S2, FABP4, MMP12, MMP3, RGS5, TNS3, ADCY3, FOXF1, KIAA0232, CFH, SLC26A2, PAPSS1, GBA1LP, KLF5, MECOM, FBLN2, CD99, CHEK2, COL6A1, SLC39A14, PCSK5, ELP1,
CAV2, ARHGEF12, KIF14, EEF1A2, ID1, MAN1A1, F13A1, PLVAP, RAPGEF2, MFHAS1, MCOLN1, FGFR1, THSD7A, HP, ETS2, SERINC5, CDIPT, AHNAK, APOLD1, TWIST1, CTSZ, CLU, PCSK6, VCP, TMSB15A,
DNMT1, SEC62, TFAP2C, UGT2B4, PLTP, SERPINB5, CUX1, CCND1, PSD3, SRSF1, PNISR, PGAM1, CP, SOD2, SLC38A1, PLA2G2A, PRPF8, TBC1D9, SPRR1B, PLPP3, CD163, GSTA1, COL15A1, PCDH17, SIK1,
KMT2A, NR1H3, ESR1, RAPSN, PROCR, LAMA4, NUCKS1, CLDN1, FRZB, SRRM2, DUSP4, CSNK1A1, OLFM1, ANO1, ASPN, COL4A2, ZBTB35, ANKRD10, SLCO4A1, SLIT2, FCGRT, CHD4, PLAU, JMJD6, PCMTD2,
NAA15, JAM3, VCL, ANKS1A, CDH5, IRS2, PER1, FIS1, CHMP2A, PBX1, MAGEA4, PALLD, CD14, LAMB1, DSG3, NPY1R, KRT13, COLEC12, PXDN, CXCL6, BRD4, RMND5A, PUM1, GCLC, NCOA3,
HEATR1, ABCC1, ACKR3, DNAJA3, ZNF423, SRSF4, LTBP2, GNA11, VWF, GLG1, ADH1C, SREBF1, CPE, TCF12, TERF1, PER2, SIAH2, ALDH3A1, FOXN3, APLP2, AKR1C2, ERG, ALDH1A3, PPFIA1, COMP,
DUT, EIF1AY, SPRY1, LUC7L3, NINL, SNX1, KRT6A, UGT2B17, HACD3, HELLS, TSPAN5, FASN, SETBP1, NCOA6, HNRNPA0, RAB40B, RAD23A, ANKRD17, CASK, HSPA4L, EML3, IMPA2, ADGRG2, CLDND1, SMARCC2,
CFD, IL13RA2, PHACTR2, SERPINB4, S100P, MMP2, ABHD3, AGTR1, RTN1, RARRES2, ISLR, NELL2, RAB13, FKBP2, CYP2E1, ACKR1, PPL, CSAD, RAD23B, DSC2, RPS4Y1, VPS28, AOPEP, SUSD6, ZNF532

Gene set: SLC16A10
solute carrier family 16 (aromatic amino acid transporter), member 10. SLC16A10 is a member of a family of plasma membrane amino acid transporters that mediate the Na(+)-independent transport of aromatic amino acids across the plasma membrane.[supplied by OMIM, Apr 2004] (NCBI Entrez Gene Database, 117247)
Link: https://ncbi.nlm.nih.gov/gene/117247
